Gene set: LJP006 LNCAP 24H-WZ-4-145-1.11
Species: Homo sapiens
Database: Enrichr library LINCS L1000 Chem Pert
Set type: genes differentially expressed after treatment with a drug or compound
Resource: https://clue.io/

Up-regulated or higher (37):
PAPSS2, TLR4, CD9, TRIB2, SERINC5, BEX3, MAN2B1, TYMP, LGALS3BP, IRS2, MME, FOLH1, IGFBP3, MAFB, TOX3, SORBS1, SLC12A2, S100A11, BASP1, FLNA, AMACR, RAMP1, PRKAR2B, DMXL2, FGF13,
LYN, MINDY1, MARCKS, PLCB3, THBS1, DYRK3, HNMT, MAOA, NACC2, RGS4, PLEKHB1, KCTD12

Down-regulated or lower (94):
- ADM (adrenomedullin)
- APOBEC3B (apolipoprotein B mRNA editing enzyme catalytic subunit 3B)
- ASF1B (anti-silencing function 1B histone chaperone)
- ATAD2 (ATPase family AAA domain containing 2)
- BIRC5 (baculoviral IAP repeat containing 5)
- BRCA1 (BRCA1 DNA repair associated)
- BTG3 (BTG anti-proliferation factor 3)
- CA12 (carbonic anhydrase 12)
- CCNA2 (cyclin A2)
- CCNE2 (cyclin E2)
- CD200 (CD200 molecule)
- CD24 (CD24 molecule)
- CD69 (CD69 molecule)
- CDC20 (cell division cycle 20)
- CDC25A (cell division cycle 25A)
- CDCA4 (cell division cycle associated 4)
- CDK1 (cyclin dependent kinase 1)
- CDKN3 (cyclin dependent kinase inhibitor 3)
- CENPU (centromere protein U)
- CEP55 (centrosomal protein 55)
- CKS2 (CDC28 protein kinase regulatory subunit 2)
- DDX39A (DExD-box helicase 39A)
- DNAJC9 (DnaJ heat shock protein family (Hsp40) member C9)
- DSCC1 (DNA replication and sister chromatid cohesion 1)
- DTL (denticleless E3 ubiquitin protein ligase adapter)
- E2F2 (E2F transcription factor 2)
- FABP5 (fatty acid binding protein 5)
- FAM3C (FAM3 metabolism regulating signaling molecule C)
- FAS (Fas cell surface death receptor)
- FBLN1 (fibulin 1)
- FEN1 (flap structure-specific endonuclease 1)
- GGH (gamma-glutamyl hydrolase)
- GINS1 (GINS complex subunit 1)
- GINS2 (GINS complex subunit 2)
- GMNN (geminin DNA replication inhibitor)
- H2AX (H2A.X variant histone)
- HMGB1 (high mobility group box 1)
- HMGB2 (high mobility group box 2)
- HPGD (15-hydroxyprostaglandin dehydrogenase)
- IGKC (immunoglobulin kappa constant)
- IL32 (interleukin 32)
- KIF18B (kinesin family member 18B)
- KPNA2 (karyopherin subunit alpha 2)
- LIG1 (DNA ligase 1)
- LMNB1 (lamin B1)
- LMNB2 (lamin B2)
- LOC100505650
- LTF (lactotransferrin)
- MAD2L1 (mitotic arrest deficient 2 like 1)
- MCM2 (minichromosome maintenance complex component 2)
- MCM3 (minichromosome maintenance complex component 3)
- MCM4 (minichromosome maintenance complex component 4)
- MCM5 (minichromosome maintenance complex component 5)
- MCM6 (minichromosome maintenance complex component 6)
- MCM7 (minichromosome maintenance complex component 7)
- MKI67 (marker of proliferation Ki-67)
- MYBL1 (MYB proto-oncogene like 1)
- MYBL2 (MYB proto-oncogene like 2)
- NCAPG2 (non-SMC condensin II complex subunit G2)
- NDC80 (NDC80 kinetochore complex component)
- NEK2 (NIMA related kinase 2)
- NPR3 (natriuretic peptide receptor 3)
- NUSAP1 (nucleolar and spindle associated protein 1)
- PARP2 (poly(ADP-ribose) polymerase 2)
- PCLAF (PCNA clamp associated factor)
- PCNA (proliferating cell nuclear antigen)
- PEG10 (paternally expressed 10)
- PLK1 (polo like kinase 1)
- PRC1 (protein regulator of cytokinesis 1)
- PTTG1 (PTTG1 regulator of sister chromatid separation, securin)
- RACGAP1 (Rac GTPase activating protein 1)
- RBBP8 (RB binding protein 8, endonuclease)
- RFC2 (replication factor C subunit 2)
- RFC3 (replication factor C subunit 3)
- RFC4 (replication factor C subunit 4)
- RNASEH2A (ribonuclease H2 subunit A)
- RRM1 (ribonucleotide reductase catalytic subunit M1)
- RRM2 (ribonucleotide reductase regulatory subunit M2)
- SCGB1D2 (secretoglobin family 1D member 2)
- SMC4 (structural maintenance of chromosomes 4)
- SNRPB (small nuclear ribonucleoprotein polypeptides B and B1)
- TACC3 (transforming acidic coiled-coil containing protein 3)
- TFAP2A (transcription factor AP-2 alpha)
- TK1 (thymidine kinase 1)
- TMPO (thymopoietin)
- TOP2A (DNA topoisomerase II alpha)
- TPX2 (TPX2 microtubule nucleation factor)
- TUBG1 (tubulin gamma 1)
- TYMS (thymidylate synthetase)
- UBE2C (ubiquitin conjugating enzyme E2 C)
- UBE2S (ubiquitin conjugating enzyme E2 S)
- VCAN (versican)
- YKT6 (YKT6 vesicular SNARE protein)
- ZWINT (ZW10 interacting kinetochore protein)
